Organism: Homo sapiens
Source: Enrichr library LINCS L1000 Chem Pert
Set type: genes differentially expressed after treatment with a drug or compound
Resource: https://clue.io/

Up-regulated or higher (108):
- ABAT (4-aminobutyrate aminotransferase)
- ADH1B (alcohol dehydrogenase 1B (class I), beta polypeptide)
- ADIRF (adipogenesis regulatory factor)
- AMFR (autocrine motility factor receptor)
- BEX4 (brain expressed X-linked 4)
- BHLHE41 (basic helix-loop-helix family member e41)
- CADM1 (cell adhesion molecule 1)
- CAPN3 (calpain 3)
- CCDC85B (coiled-coil domain containing 85B)
- CCN3 (cellular communication network factor 3)
- CDH3 (cadherin 3)
- CDKN2A (cyclin dependent kinase inhibitor 2A)
- CLCA2 (chloride channel accessory 2)
- CLIC3 (CLIC family member 3)
- COL10A1 (collagen type X alpha 1 chain)
- COL14A1 (collagen type XIV alpha 1 chain)
- COMP (cartilage oligomeric matrix protein)
- CRISP3 (cysteine rich secretory protein 3)
- CRISPLD2 (cysteine rich secretory protein LCCL domain containing 2)
- CRYAB (crystallin alpha B)
- CXCR4 (C-X-C motif chemokine receptor 4)
- CYP1B1 (cytochrome P450 family 1 subfamily B member 1)
- DCN (decorin)
- DENND2D (DENN domain containing 2D)
- DNAJC6 (DnaJ heat shock protein family (Hsp40) member C6)
- DST (dystonin)
- DUSP10 (dual specificity phosphatase 10)
- EAPP (E2F associated phosphoprotein)
- EIF1AY (eukaryotic translation initiation factor 1A Y-linked)
- ENPP1 (ectonucleotide pyrophosphatase/phosphodiesterase 1)
- EPHA3 (EPH receptor A3)
- FBLN1 (fibulin 1)
- FHOD3 (formin homology 2 domain containing 3)
- FMO2 (flavin containing dimethylaniline monoxygenase 2)
- FRZB (frizzled related protein)
- FXYD3 (FXYD domain containing ion transport regulator 3)
- GAL (galanin and GMAP prepropeptide)
- GALNT3 (polypeptide N-acetylgalactosaminyltransferase 3)
- GATA2 (GATA binding protein 2)
- GATA3 (GATA binding protein 3)
- GEM (GTP binding protein overexpressed in skeletal muscle)
- GPR87 (G protein-coupled receptor 87)
- GSTM3 (glutathione S-transferase mu 3)
- H1-2 (H1.2 linker histone, cluster member)
- H2AC6 (H2A clustered histone 6)
- H2BC4 (H2B clustered histone 4)
- HK2 (hexokinase 2)
- HMGCS2 (3-hydroxy-3-methylglutaryl-CoA synthase 2)
- IFI16 (interferon gamma inducible protein 16)
- IGHM (immunoglobulin heavy constant mu)
- INSIG1 (insulin induced gene 1)
- ITGBL1 (integrin subunit beta like 1)
- KDM5D (lysine demethylase 5D)
- KRT13 (keratin 13)
- KRT14 (keratin 14)
- KRT15 (keratin 15)
- KRT16 (keratin 16)
- KRT17 (keratin 17)
- KRT5 (keratin 5)
- KRT6A (keratin 6A)
- L1CAM (L1 cell adhesion molecule)
- LEF1 (lymphoid enhancer binding factor 1)
- LRRN3 (leucine rich repeat neuronal 3)
- LUM (lumican)
- LY6D (lymphocyte antigen 6 family member D)
- LYN (LYN proto-oncogene, Src family tyrosine kinase)
- MAL (mal, T cell differentiation protein (MAL blood group))
- MAN1A1 (mannosidase alpha class 1A member 1)
- MCOLN1 (mucolipin TRP cation channel 1)
- MPZL2 (myelin protein zero like 2)
- MUC1 (mucin 1, cell surface associated)
- MX1 (MX dynamin like GTPase 1)
- MYLK (myosin light chain kinase)
- NAMPT (nicotinamide phosphoribosyltransferase)
- NELL2 (neural EGFL like 2)
- OAS2 (2'-5'-oligoadenylate synthetase 2)
- PDE4DIP (phosphodiesterase 4D interacting protein)
- PDLIM4 (PDZ and LIM domain 4)
- PIK3R1 (phosphoinositide-3-kinase regulatory subunit 1)
- PRKCZ (protein kinase C zeta)
- RAB11FIP1 (RAB11 family interacting protein 1)
- RARRES1 (retinoic acid receptor responder 1)
- RTN1 (reticulon 1)
- S100A2 (S100 calcium binding protein A2)
- S100A7 (S100 calcium binding protein A7)
- S100A8 (S100 calcium binding protein A8)
- S100A9 (S100 calcium binding protein A9)
- SCUBE2 (signal peptide, CUB domain and EGF like domain containing 2)
- SELL (selectin L)
- SERPINB5 (serpin family B member 5)
- SH3TC1 (SH3 domain and tetratricopeptide repeats 1)
- SLC37A4 (solute carrier family 37 member 4)
- SPRR1A (small proline rich protein 1A)
- SPRR1B (small proline rich protein 1B)
- ST14 (ST14 transmembrane serine protease matriptase)
- ST6GALNAC2 (ST6 N-acetylgalactosaminide alpha-2,6-sialyltransferase 2)
- SYNGR3 (synaptogyrin 3)
- TBX2 (T-box transcription factor 2)
- TCN1 (transcobalamin 1)
- TFAP2A (transcription factor AP-2 alpha)
- TFAP2B (transcription factor AP-2 beta)
- TIAM1 (TIAM Rac1 associated GEF 1)
- TIMP3 (TIMP metallopeptidase inhibitor 3)
- TMPRSS11E (transmembrane serine protease 11E)
- TNC (tenascin C)
- TRIM29 (tripartite motif containing 29)
- TXNIP (thioredoxin interacting protein)
- VTCN1 (V-set domain containing T cell activation inhibitor 1)

Down-regulated or lower (32):
ATF1, BPHL, CA12, CALR, CCL20, CD44, CTBP2, CXCL5, CYBRD1, EMP3, FN1, GRWD1, HOPX, IGFBP2, IGFBP3, IGFBP7, KRT18, LPP, MTUS1, NGRN, NPDC1, NTS, NUAK1, PPP2R3C, PTGS2,
RAB13, RGS2, RNF130, TCF7L2, THAP11, VAT1, ZDHHC6

Gene list: LJP006 A549 24H-XMD-1150-10
